BRD-K79732056
Homo sapiens, Harmonizome dataset LINCS L1000 CMAP Chemical Perturbation Consensus Signatures

Set type: small molecule perturbation
Association: gene-small molecule associations by differential expression of gene following small molecule perturbation
Measurement: gene expression by L1000 assay

Increased expression (150):
USP48, ZNF672, TACC3, VPS4A, MPRIP, SUOX, APEX2, ZNF318, INTS5, LDLRAP1, CERK, TTI1, ADD1, DCAF8, TRAPPC12, PTPRA, TBC1D10B, SHROOM2, ERBB2, PGAP3, NDRG3, WWP2, TRIM68, RUSC1, SLC48A1,
TBL3, DROSHA, FOXM1, MAP3K4, CENPT, ALG3, PCSK7, KARS1, MAP3K6, XYLT2, RPA1, TAF4, TPCN1, TGFBRAP1, PIAS4, APPL1, ICMT, PIP5K1C, CEP164, NAA40, SPATA20, DGS2, SACM1L, VSX1, TOP3A,
ZNF142, MMP2, KAT2B, RSAD1, RBM10, VPS16, PCGF2, EIF2B4, SMARCAL1, PIMREG, CHMP7, MAN1C1, CNP, GTF3C1, TAS2R9, BRD9, ERCC5, HNRNPUL1, SPG7, MPHOSPH9, TP53I11, XPO6, CHMP1A, C1orf216, KLHL22,
SNRNP35, UBE2L3, RITA1, VDAC3, RIC8B, AP3M2, NELFB, SCAMP3, ARHGEF7, FAM50A, PIGQ, CDC42BPB, DGCR8, ACTR1A, DNAJC11, PANK4, CDIPT, PARG, DDX23, TTC13, SERPINB6, RBL1, CCNF, ZNF234, CHST10,
PICK1, EHMT2, SMARCD1, PF4V1, RABEP2, TMPRSS15, IER2, MOGS, SLC25A13, MBOAT2, JADE1, PTCD1, MED22, CFTR, NDUFS6, C11orf68, TROAP, CCND3, CLPS, ABCF3, VASH1, PRR5, FANCG, OGFOD2, TLE2,
CISD1, CXCR2, PFKP, SART3, ANAPC5, PLXND1, PHLDB1, CTDSP1, SLC12A9, TAX1BP3, NCDN, ECHS1, CRTAP, CSTF2T, BEAN1, MAP6D1, ERAL1, SLC61A1, TMEM222, HSD17B10, REG3A, SRGAP3, SIM1, GOLGA3, NAA60

Decreased expression (219):
RSL24D1, ELF1, MAP3K2, ATG5, MRPL18, DAZAP2, TRA2A, CHP1, ETFA, TMED10, RAB1A, ZBTB35, PDE8A, TRAM1, ATP6V1G1, TMEM230, ME2, RNFT1, SRSF10, GLUD2, RBBP4, PRNP, CANX, PPIB, CYB5R4,
SQLE, ACYP2, DNAJB9, HSPA13, AZIN1, GNAI3, H2AZ2, PCSK6, ILF2, FDX1, TSPAN6, SGPP1, IFNGR1, ACP1, ENY2, EIF5, YBX3, SEC61B, UBA6, LYRM2, PSMD12, NPM1, LAMTOR5, ADPRM, POLR2K,
YIPF5, C11orf58, CHMP5, NFYA, RPS3A, ARK2N, TRMO, RIOK3, CAMK2A, TAF4B, SLC16A1, HSPA4, SMAD4, ATP6V1C1, TPRKB, NAA35, SDHB, RAB32, MRPL13, SELENOT, ZNHIT3, RPL26L1, ELAVL1, MAGOH, DPM1,
ATG12, EIF2S3, ITGA6, RHEBP1, GDE1, HNRNPK, HSPA5, MATR3, MED28, RAB8B, RC3H2, UBE2B, USP16, OSTF1, DLG1, ID2, IKZF5, YAF2, RPRD1A, BPNT2, COMMD10, CSNK1A1, PTP4A1, BNIP2, TXN,
PPP6C, PSMD6, NMD3, N4BP2L1, EXOSC8, MAPK8, GLRX3, CKS2, STRN, HERPUD1, SELENOF, PELI1, SCAF8, CHMP1B, STAT2, ZNF277, SSR3, PSMA1, STK17B, TXNL1, ADK, GNA13, SERPINB8, NUDT11, SLC39A6,
HEBP2, GGH, CHCHD2, NIPBL, TNFSF8, TMEM14B, WASHC5, MXD1, SRSF1, DUSP10, HSPA9, DUSP1, RPS8, GHITM, DNAJA2, TMOD3, TSC22D3, PIGP, HIGD1A, DSTN, CEPT1, BTG3, PRKRA, SRP9, DMAC2L,
CTNNB1, MARCHF5, CFLAR, IARS1, RNF115, TANK, REL, HSPE1, HSP90AA1, GABPB1, BCCIP, CRADD, SLC31A2, GFPT1, COPS2, CNIH1, SERPINB10, TXNL4A, RPP14, AGPS, SAT1, SH3GLB1, FZD6, RNF138, B3GNT2,
ALG5, IER3IP1, EEF1B2, PJA2, CD164, SCP2, HBP1, ABHD17B, PRDX3, CCNG2, NDUFS1, ZMYM5, TIMM17A, MYC, MBD2, LARP7, RIPK2, TPGS2, ZC3H15, SERPINB2, NDUFA7, RBM3, RSRC2, NFKB1, CHORDC1,
CYP2C18, BCAS2, AFF4, RAB14, CHMP2B, UBE2H, TBL1XR1, RDX, BTG1, LGALSL, TAF12, PTBP3, CYP2J2, HPS5, UGT2B28, MMP19, ABCD3, CSNK1G3, ZIM2
